# BRD-K07550833

Organism: Homo sapiens
Source: Harmonizome dataset LINCS L1000 CMAP Chemical Perturbation Consensus Signatures
Set type: small molecule perturbation
Association: gene-small molecule associations by differential expression of gene following small molecule perturbation
Measurement: gene expression by L1000 assay

Increased expression (246):
MTERF4, SCP2, TGDS, BIRC5, GSTM3, EAPP, PREP, RWDD1, POLB, MAX, TMEM70, TMEM59, PEX13, SIVA1, ASNSD1, TMEM168, MOB4, PDCD10, HIKESHI, CNIH4, ABT1, ENY2, SH3BGR, CYB5A, ADK,
TMEM242, GSTA4, TTK, MTSS1, RPP40, SLC35A1, ARL1, GEMIN2, DCTN3, MBIP, EIF2B3, ARMC9, COPS4, NRAS, TAF12, PLEKHF2, MAB21L2, COX17, BNIP1, DDX50, TMEM14B, ITGB3BP, EZH2, ZNF614, SAR1B,
SUCLG1, PSMA6, ABCG5, NUDT21, PPAT, TM2D1, PSMA5, OXSM, MGMT, AP4S1, TM4SF5, CCDC59, ITGAE, MED28, IFNGR1, THAP1, CYP20A1, PDE6D, SHOX, GPN3, SNX2, CAPZA2, WDR41, MRPL35, TSLIG2,
TMEM50B, BCAS2, SELENOT, PAX3, TBX5, SGCB, TIPRL, CYBRD1, EFEMP1, TM6SF1, CDKN3, CEPT1, YAF2, ATG5, NAPG, LIN7B, CBR1, CCNK, ZFYVE21, NDUFB2, SSR1, NDUFB1, CITED2, ZNHIT1, BAG4,
HPSE, UBE2W, H1-4, ELOC, FNTB, GMNN, TXNIP, LIPT1, SNRPG, COA1, CGGBP1, TRMT112, CRIPT, ORC4, SETMAR, HDAC2, ARK2N, CFAP20, PIH1D1, KLHL12, NDUFB3, INTS12, NDUFB7, MDH1, ZMYM5,
POU4F1, TAGLN3, ATG4B, PRIM2, F2RL2, MREG, H1-5, RCHY1, USP15, PSMC6, MRPL22, RNF7, DEF8, SPA17, SLC30A5, COX7A2, PSMB3, SDC2, MYNN, BST1, DPM1, RIDA, BDH2, TM2D3, LMBRD1,
SORT1, PRKAA1, VBP1, CEACAM6, TBCC, GTF2B, PEX3, DCAF17, RLIG1, SERPINB8, GGH, CIAO2B, FASTKD3, MPC1, HPGDS, EIF4E2, RPA2, DLEU1, HSD17B6, GNAI3, RYK, POLR2F, PRPF39, ELAVL1, C1orf50,
NDUFB5, OSTF1, PTPN21, ATG12, SLC39A9, LSM1, GGPS1, ATP5F1C, CD164, CRADD, ELOVL4, WASF1, PIAS2, CCRL2, KATNA1, ASPM, NDUFA2, UBE2NL, MRPL42, GUK1, AKIP1, TMEM126B, NCBP2, ORC3, YY1,
ZNF460, HSP90B2P, PIGH, MSR1, KLHL7, PCYT1A, CCL7, TTC1, MAT2B, COL19A1, MSTN, DNAJC24, HAND1, SLN, H1-3, GABPA, PCGF1, ABITRAM, MAD2L1, UBE2D3, TSPAN6, RBM25, DUSP14, PPP6C, GOLGA5,
PEF1, ACYP2, CLN5, INSIG2, TBCE, CRYL1, RCN2, CD300A, ARL3, NXT1, LGALSL, AVPR1A, TRAM1, SULF1, PRELID3B, ACTL6B, MYOZ2, USPL1, SDF2, FMO5, SPTSSA

Decreased expression (198):
TBL1X DENND5B ZNF768 ANKRD11 DDX42 AP3D1 OSBPL10 HIP1 GPRC5B TRIM8 PARN MICAL2 SIK2 MAP7D1 RPA1 FZD2 MMP2 NF2 CAPN2 C6orf47 RUNX1 TBC1D10B BMS1 CTNND2 MAGEF1
AHNAK KIF3B BHLHE41 PER2 PPP1R26 SLTM NFATC1 ADGRG1 HK1 NDE1 SLC20A1 S100A11 ABCF3 LETM1 UNKL NR2F1 CACNA1A PARP4 NACA4P ZC3H4 RAB36 TTLL5 CETN1 NTRK3 TTI1
SEMA6A KHNYN FOSL1 HDAC4 PPP1R9A CRTC3 PMP22 PLPP2 TGFBR3 ADCY1 ELK3 NRIP2 BRCA1 AP2B1 PACSIN3 COBL APEH EGFR DCLK2 ARHGEF2 SLC52A2 EHD3 CTBP2 DUSP5 HERC2
YLPM1 DSTYK TMEM94 LPIN2 NELFA CREB5 SLC22A13 FAM168A SLC25A6 RAI14 IP6K1 RBM41 USP22 NOP14 AXL MMRN2 KIF13B USP12P1 GTF3C1 DMTN CLEC16A DCAF7 ETV4 MRPS2 ETV5
RGP1 ZNF91 LALBA FRAT1 GDF15 ELF4 ZNF629 TMEM131 CHD4 MAP2K7 SMARCC2 DROSHA SLC25A13 WNK1 BRD3 TLE1 SEMA5A GAREM1 SPOCK1 PITPNA TRIM9 CTDNEP1 PLEKHA5 PHC2 GOLPH3
CSNK1G2 DVL1 SEMA4C TBX2 IRAK1 MORC2 FADS1 LRRN2 IGF1R G6PC2 PTCD1 LIPC DEPDC5 TULP3 NUDT18 DUSP4 MAK EP300 PTBP1 FLT1 LRIG1 TMEM109 SLCO1A2 FOXJ2 ZCCHC24
CDC42BPA RNF216 MCM7 PLA2G7 JPT2 ALDH1A3 BEAN1 USP4 NCAPD2 PSMC5 FMNL1 PRKCSH FBXL14 REXO4 MLF2 PBRM1 GM2A UBAP2 ARAP3 ACTN4 PHLDA1 INSR FAM193A ST8SIA1 EPM2A
LOXL2 TPT1 ZBED1 AGO1 AFF2 RPP38 TMEM151B NCOR2 PLAT TRRAP MTMR3 TWF2 DOHH SPG11 EFNB3 MID1 MFHAS1 RERE FGF4 MAP4 CROCC EFCAB6 CASKIN2
